Organism: Homo sapiens
Source: Harmonizome dataset CMAP Signatures of Differentially Expressed Genes for Small Molecules
Set type: small molecule perturbation
Association: gene-small molecule associations by differential expression of gene following small molecule perturbation
Measurement: gene expression by microarray

Increased expression (99):
- CLEC1B (C-type lectin domain family 1 member B)
- AGRP (agouti related neuropeptide)
- TICAM1 (TIR domain containing adaptor molecule 1)
- PLXNB1 (plexin B1)
- BANK1 (B cell scaffold protein with ankyrin repeats 1)
- COL14A1 (collagen type XIV alpha 1 chain)
- PAX2 (paired box 2)
- SYN2 (synapsin II)
- LTBP4 (latent transforming growth factor beta binding protein 4)
- QKI (QKI, KH domain containing RNA binding)
- DLK2 (delta like non-canonical Notch ligand 2)
- HS3ST2 (heparan sulfate-glucosamine 3-sulfotransferase 2)
- SYNDIG1 (synapse differentiation inducing 1)
- PATZ1 (POZ/BTB and AT hook containing zinc finger 1)
- CCR7 (C-C motif chemokine receptor 7)
- IFITM1 (interferon induced transmembrane protein 1)
- RAB6B (RAB6B, member RAS oncogene family)
- PLCD1 (phospholipase C delta 1)
- DRC11 (dynein regulatory complex subunit 11)
- PCDHB3 (protocadherin beta 3)
- RBMS2 (RNA binding motif single stranded interacting protein 2)
- ZYX (zyxin)
- RPL10L (ribosomal protein L10 like)
- BTF3P11 (basic transcription factor 3 pseudogene 11)
- BCAM (basal cell adhesion molecule (Lutheran blood group))
- CDK10 (cyclin dependent kinase 10)
- MAOA (monoamine oxidase A)
- NDUFA2 (NADH:ubiquinone oxidoreductase subunit A2)
- TMEM158 (transmembrane protein 158)
- KCNJ2 (potassium inwardly rectifying channel subfamily J member 2)
- SLC17A7 (solute carrier family 17 member 7)
- ADCY6 (adenylate cyclase 6)
- DTNA (dystrobrevin alpha)
- DPT (dermatopontin)
- CBLIF (cobalamin binding intrinsic factor)
- MAP3K6 (mitogen-activated protein kinase kinase kinase 6)
- PDE3B (phosphodiesterase 3B)
- ROBO3 (roundabout guidance receptor 3)
- MMP25 (matrix metallopeptidase 25)
- HTR1F (5-hydroxytryptamine receptor 1F)
- HBS1L (HBS1 like translational GTPase)
- POLL (DNA polymerase lambda)
- NT5M (5',3'-nucleotidase, mitochondrial)
- NTRK3 (neurotrophic receptor tyrosine kinase 3)
- GBP1 (guanylate binding protein 1)
- TBC1D22A (TBC1 domain family member 22A)
- WNT10B (Wnt family member 10B)
- ACVR1B (activin A receptor type 1B)
- PDCD2 (programmed cell death 2)
- FLT4 (fms related receptor tyrosine kinase 4)
- KITLG (KIT ligand)
- EML2 (EMAP like 2)
- SSX1 (SSX family member 1)
- TNS2 (tensin 2)
- BCL11A (BCL11 transcription factor A)
- KIR2DS1 (killer cell immunoglobulin like receptor, two Ig domains and short cytoplasmic tail 1)
- FEZ1 (fasciculation and elongation protein zeta 1)
- TAPBP (TAP binding protein)
- PRB1 (proline rich protein BstNI subfamily 1)
- FOXO4 (forkhead box O4)
- PDLIM7 (PDZ and LIM domain 7)
- PPP2R2B (protein phosphatase 2 regulatory subunit Bbeta)
- CLIP4 (CAP-Gly domain containing linker protein family member 4)
- PCBP3 (poly(rC) binding protein 3)
- PRKCH (protein kinase C eta)
- ZNF79 (zinc finger protein 79)
- IFT38 (intraflagellar transport 38)
- VAMP2 (vesicle associated membrane protein 2)
- SLC12A4 (solute carrier family 12 member 4)
- NRF1 (nuclear respiratory factor 1)
- CEACAM4 (CEA cell adhesion molecule 4)
- ZMIZ2 (zinc finger MIZ-type containing 2)
- TNS1 (tensin 1)
- HAL (histidine ammonia-lyase)
- IFNA14 (interferon alpha 14)
- ZC3H7B (zinc finger CCCH-type containing 7B)
- FOXG1 (forkhead box G1)
- UPK3B (uroplakin 3B)
- MTSS2 (MTSS I-BAR domain containing 2)
- CASP9 (caspase 9)
- FGFBP1 (fibroblast growth factor binding protein 1)
- ESR1 (estrogen receptor 1)
- NAA80 (N-alpha-acetyltransferase 80, NatH catalytic subunit)
- AZGP1 (alpha-2-glycoprotein 1, zinc-binding)
- PLAAT2 (phospholipase A and acyltransferase 2)
- HHAT (hedgehog acyltransferase)
- MYO9B (myosin IXB)
- ARL4C (ARF like GTPase 4C)
- IFT27 (intraflagellar transport 27)
- ZNF24 (zinc finger protein 24)
- FOSL2 (FOS like 2, AP-1 transcription factor subunit)
- KPNA5 (karyopherin subunit alpha 5)
- CTNNA1 (catenin alpha 1)
- MRM1 (mitochondrial rRNA methyltransferase 1)
- MAOB (monoamine oxidase B)
- LUZP1 (leucine zipper protein 1)
- ZC3H13 (zinc finger CCCH-type containing 13)
- ARID5A (AT-rich interaction domain 5A)
- KLHL35 (kelch like family member 35)

Decreased expression (99):
- LZTR1 (leucine zipper like post translational regulator 1)
- SCIN (scinderin)
- TNFSF9 (TNF superfamily member 9)
- ATP11B (ATPase phospholipid transporting 11B (putative))
- CBX4 (chromobox 4)
- MRPL44 (mitochondrial ribosomal protein L44)
- CCDC85C (coiled-coil domain containing 85C)
- FBXL15 (F-box and leucine rich repeat protein 15)
- NUDT2 (nudix hydrolase 2)
- FANCC (FA complementation group C)
- AGPAT3 (1-acylglycerol-3-phosphate O-acyltransferase 3)
- PTK6 (protein tyrosine kinase 6)
- OR7E47P (olfactory receptor family 7 subfamily E member 47 pseudogene)
- ST3GAL5 (ST3 beta-galactoside alpha-2,3-sialyltransferase 5)
- DNAL4 (dynein axonemal light chain 4)
- BIRC7 (baculoviral IAP repeat containing 7)
- MAP3K20 (mitogen-activated protein kinase kinase kinase 20)
- SCGB2A2 (secretoglobin family 2A member 2)
- RAB3A (RAB3A, member RAS oncogene family)
- ZNF408 (zinc finger protein 408)
- XYLT2 (xylosyltransferase 2)
- SIK1 (salt inducible kinase 1)
- CES3 (carboxylesterase 3)
- CEBPA (CCAAT enhancer binding protein alpha)
- SLC35H1 (solute carrier family 35 member H1)
- SAV1 (salvador family WW domain containing protein 1)
- SKIC2 (SKI2 subunit of superkiller complex)
- DCUN1D2 (defective in cullin neddylation 1 domain containing 2)
- POPDC3 (popeye domain cAMP effector 3)
- CDK5RAP2 (CDK5 regulatory subunit associated protein 2)
- COPS7B (COP9 signalosome subunit 7B)
- PHLPP1 (PH domain and leucine rich repeat protein phosphatase 1)
- ZNF571 (zinc finger protein 571)
- SCAI (suppressor of cancer cell invasion)
- TGFBR3 (transforming growth factor beta receptor 3)
- TMEM209 (transmembrane protein 209)
- IFNAR1 (interferon alpha and beta receptor subunit 1)
- SLC3A1 (solute carrier family 3 member 1)
- PYCR3 (pyrroline-5-carboxylate reductase 3)
- RFTN1 (raftlin, lipid raft linker 1)
- PRSS22 (serine protease 22)
- MAMLD1 (mastermind like domain containing 1)
- AKAP12 (A-kinase anchoring protein 12)
- POLR2J2 (RNA polymerase II subunit J2)
- TMC7 (transmembrane channel like 7)
- FOSL1 (FOS like 1, AP-1 transcription factor subunit)
- SLC68A1 (solute carrier family 68 member 1)
- TPRA1 (transmembrane protein adipocyte associated 1)
- MCOLN3 (mucolipin TRP cation channel 3)
- DENND5A (DENN domain containing 5A)
- IMPACT (impact RWD domain protein)
- H1-3 (H1.3 linker histone, cluster member)
- CAMTA2 (calmodulin binding transcription activator 2)
- PIGL (phosphatidylinositol glycan anchor biosynthesis class L)
- TCTN2 (tectonic family member 2)
- LOC390998
- ADGRE5 (adhesion G protein-coupled receptor E5)
- MRPL41 (mitochondrial ribosomal protein L41)
- ZSCAN31 (zinc finger and SCAN domain containing 31)
- PLA2G3 (phospholipase A2 group III)
- LRCH1 (leucine rich repeats and calponin homology domain containing 1)
- DLEU2 (deleted in lymphocytic leukemia 2)
- SLC17A5 (solute carrier family 17 member 5)
- MFSD11 (major facilitator superfamily domain containing 11)
- NUBPL (NUBP iron-sulfur cluster assembly factor, mitochondrial)
- DDX54 (DEAD-box helicase 54)
- EAF2 (ELL associated factor 2)
- MAP1S (microtubule associated protein 1S)
- DNAJC28 (DnaJ heat shock protein family (Hsp40) member C28)
- SCN1B (sodium voltage-gated channel beta subunit 1)
- LRP2 (LDL receptor related protein 2)
- ELSPBP1 (epididymal sperm binding protein 1)
- GABPA (GA binding protein transcription factor subunit alpha)
- ACAD8 (acyl-CoA dehydrogenase family member 8)
- PTDSS2 (phosphatidylserine synthase 2)
- PGBD5 (piggyBac transposable element derived 5)
- MGC12488
- ONECUT2 (one cut homeobox 2)
- C8ORF60
- TUBA3C (tubulin alpha 3c)
- NR2C2 (nuclear receptor subfamily 2 group C member 2)
- ASPHD1 (aspartate beta-hydroxylase domain containing 1)
- ZNF276 (zinc finger protein 276)
- HOXC10 (homeobox C10)
- BAG4 (BAG cochaperone 4)
- ELP3 (elongator acetyltransferase complex subunit 3)
- GARRE1 (granule associated Rac and RHOG effector 1)
- ELOVL4 (ELOVL fatty acid elongase 4)
- PCDHA9 (protocadherin alpha 9)
- MOSPD3 (motile sperm domain containing 3)
- NPY5R (neuropeptide Y receptor Y5)
- STAG3 (STAG3 cohesin complex component)
- ISG15 (ISG15 ubiquitin like modifier)
- CLN6 (CLN6 transmembrane ER protein)
- C5 (complement C5)
- RNF2 (ring finger protein 2)
- DHRS3 (dehydrogenase/reductase 3)
- TUT1 (terminal uridylyl transferase 1, U6 snRNA-specific)
- SCUBE2 (signal peptide, CUB domain and EGF like domain containing 2)

Set: phensuximide-5522
